Gene list: Impact Lef1 Helper Tfh GSE67335 1
Species: Mus musculus
Database: Enrichr library RNAseq Automatic GEO Signatures Mouse
Study: GSE67335
Set type: genes differentially expressed between conditions of a GEO RNA-seq study

Up-regulated or higher (250):
Fnbp1l Gm3020 Cd109 Gapdh-ps16 Irak3 Fam227a Gtsf1 Atp8b4 Rhoq Cx3cr1 Ildr1 Usp46 Znrf3 1500009L16Rik Gvin-ps2 Ifitm2 Rora Card10 Pcyt1b Mis18bp1 Rmdn2 Ankrd50 Prr11 Akap12 Syngr3
Scd1 Gm2223 Neurl1b Gm15267 Ltb4r1 Krt222 GM20489 GM21833 Pcyt1a Rbpj-ps3 Lamc1 Gm13835 Cercam Esm1 Bcat1 Fam171b Gm9027 Msh4 Cdh17 Coro2a Rorc Ppfibp1 Clspn Klf11 Ap3m1
Fgl2 Adam8 Zfp993 Vwa7 Spdl1 Klrb1b Lrrc25 Tdrkh Dapk2 Gm11425 Zfp683 Psg16 Ccdc116 Fbxo27 Rad50 Havcr2 Cenpi Serpinb1a Gm15793 Cse1l Edaradd Ica1 Hid1 Tmx4 Qrfp
Gm14308 Tspan2 Cryz Med12l Cfap91 Plekhm3 Nat8f3 Rbbp8 Dnajb4 Knl1 Ccrl2 Gm26558 Ifitm3 Znf41-ps Mybl1 Cd226 Psmb11 Npnt Hmmr Prdm1 Gm29257 Serpinb9 Tlr4 Pdgfb Myl4
Fsbp Vill Lgi1 Cenpc1 Gm12816 Ncapg2 Wrn Plekhf1 Smc2 Plxnd1 Kntc1 Bsn Gm12335 Rbm47 Lpgat1 Zc3h7b Itga1 Myo5a RP23-325D10.3 Il31ra Acsbg1 Serpinb1b Fry Trp73 Fes
Slc35e3 Noc3l Pi4k2b Gm20589 Cd93 Ldhd Eif2ak3 Gm14434 Caps2 Padi4 Gzmk Pik3cg Trmt10a Plcd1 Gzmb Pik3c2a Gas2l3 Plcb4 Akap17b Gm4202 Stau2 Fancd2 Gzma Ret Gm6829
Hspd1-ps3 Anxa1 Clrn1 Gm10110 Gm10076 Csf2 Serpinb6b Dennd3 Eno1b Lrrc40 Atp8a2 Txlnb Xylt1 Tbc1d8b Raver2 Cep170 Gstt1 Gm45140 Dennd5a Ncald Ovol2 Gnat1 Cenpe Camk1d Cyp2e1
Rapgef5 Pmaip1 Epb41l1 Zfp960 Cass4 Eri2 Zfp968 Sntb1 Gm9797 Gm4366 Serpinb9b Golm1 Rhbdl1 Itga2 Nhsl2 Cmklr1 E2f8 Knop1 Niban2 Ninl Hspa13 Man1c1 Ccl1 Mki67 Sec24d
Clasp2 Parpbp Hsd17b7 Steap3 Spata6l Rsph3a Gm9104 Cip2a Rbpj Cpd Eya2 Themis2 Gm10705 Mmp9 Sanbr Tgfbr1 Ttk Insig1 Il17re P2ry12 Rad18 Dkkl1 Nrp1 Il1r1 Stk32c
Diaph3 Gm10409 Gm12543 Morn4 GM20671 Blm Creb3l2 Gm7729 Kif16b Kif24 Nlgn2 Gm28374 Gm10075 Gm2546 Gpd2 Susd2 Epdr1 Megf9 Amd2 Osbpl3 Slc30a4 Ptpn5 Prf1 Mastl Pus7

Down-regulated or lower (250):
Slc66a1, Dguok, Usp18, Ifit1, Ddr1, Acad10, Mfsd2a, AW011738, Kbtbd11, Gm10146, Irf7, A730015C16Rik, Hyi, Gm5776, Elf5, Wfikkn2, Gm14519, Ighg2c, Rpl30-ps10, Rnf114, Sh2b3, Egr2, Ltb, Plxdc2, Irs2,
Slamf6, Gm17383, Mus81, Ptpn18, Gm12435, Chac2, Gm8730, Rps6-ps4, Lamp1, Mylip, Ttc39c, Doc2g, Phldb3, Dusp1, Rnf167, Mrps6, Gramd4, Tnfrsf11a, Cnn3, Acot2, Igkc, BC002163, Emc9, H2-Q2, Mthfs,
Gm2445, Xylt2, Socs1, Tnfrsf18, Ypel3, Ccnq, Dennd2d, F2rl1, Tespa1, Gm8741, Mcrip1, Nectin1, Max, Coq8b, Atf5, Gm44845, Gm8750, Btbd6, Orai1, Dhrs3, Calhm6, Abtb3, Nudt22, Gm15427, Gm10401,
Rps15a-ps5, Mgst2, Mlycd, Bcl3, Socs3, Lef1, Gm5697, Gm4735, Hsd17b8, Nfkbid, Irf2bp2, Ifi27l2a, Aff3, Degs2, Phc2, Urgcp, Bcl6, Ly6c2, Acot7, Gm10073, Gm3362, Rpl23a-ps3, Evl, Gm7666, Parp3,
Gm12481, H2ac12, Gm4724, Grap, Ifit3b, Bicdl1, Dcbld1, Slc26a11, Ccr7, Eva1b, Ptger2, P2rx7, Slfn4, Tmem160, AI846148, Gtpbp6, Aamp, Ubald1, Tbxas1, Pex26, Nr2c2ap, Dus2, Sestd1, Izumo1r, Il27ra,
Timm23, Jund, Csf2ra, H2ac19, Gm9134, Polr3e, Jchain, Samd11, Tzmp1, Crlf2, Gm29609, Borcs8, Vsir, Oas1a, Rpl36a-ps3, Snn, Zfp710, H3c3, Hsd3b7, Hcst, Relb, Pisd, Rsad2, Il6ra, Gm12643,
Bckdha, Pop5, Abhd17a, Pgs1, Scml4, Iglv1, Gm20458, Sidt1, Nsg2, Rhbdl3, Tagap, Arl4d, Ubtd1, Wsb2, Hlx, Coro2b, Epn2, Gm3468, Sccpdh, Trav4-3, Gm10709, Synpo, Gm13394, Dcp1b, Dnase1l3,
Impdh2-ps, Ogfod3, Ccr10, Tm2d3, Pcsk1, Zdhhc12, Gm8399, Trav6-7-dv9, Bloc1s1, Smim33, Isg15, Trex1, Mapk11, Pim2, Marcks, Egr1, Hdac1-ps, Gm15710, Tnfsf14, Vcf1, Hpcal1, Fam174a, Gal3st4, Pou6f1, Nr4a1,
Gm7803, Gm44521, Tlnrd1, Bend4, Gm10175, Usp35, Fhip1b, Zfp784, Ephx1, Ifit3, H2-Q4, Mocs3, Inafm1, Rpl12-ps1, Plscr3, Gm7251, Susd3, Nav2, Rpl30-ps9, Junb, Itga7, Gm8055, Gm12397, Cd27, Gsn,
Iffo2, Tbc1d4, Oasl1, Wdr83, Pcdhga8, Aifm2, Gm6397, CYHR1, Abhd8, Oasl2, Pak6, Gm15950, GM10025, Ptms, Cd160, Cxcr5, Gm15596, Zfp704, Scand1, Adrb2, Gm4540, Trim8, Glo1-ps, Ifnar2, Lmna
